CRCGN015_MCF10A_48H:L24
Homo sapiens, Harmonizome dataset Carcinogenome Chemical Perturbation Carcinogenicity Signatures

carbon-tetrachloride 10.92 um perturbation at 48 h in MCF10A (Carcinogenome)

Set type: small molecule perturbation
Association: gene-small molecule perturbation associations by differential expression of gene following small molecule perturbation
Measurement: gene expression by L1000 assay

Increased expression (14):
- SUV39H1 (SUV39H1 histone lysine methyltransferase)
- CDH18 (cadherin 18)
- SLC27A3 (solute carrier family 27 member 3)
- MAPKAPK5 (MAPK activated protein kinase 5)
- NOL3 (nucleolar protein 3)
- CCNA1 (cyclin A1)
- SPPL2A (signal peptide peptidase like 2A)
- PREB (prolactin regulatory element binding)
- RRAGB (Ras related GTP binding B)
- CUL1 (cullin 1)
- ACTC1 (actin alpha cardiac muscle 1)
- ACSS3 (acyl-CoA synthetase short chain family member 3)
- GPKOW (G-patch domain and KOW motifs)
- CHEK2 (checkpoint kinase 2)

Decreased expression (25):
KRT7 GOLT1B LDHB PLS1 RECQL PARP2 KRT14 ANXA3 ERGIC2 YIF1A PYROXD1 SRFBP1 RCE1 IFT46 ZNF212 INTS13 CMAS ERCC1 VIM MED21 BBLN EI24 RARS1 PLEKHA5 B4GALT2
